Gene list: PXK knockdown 96h HA1E
Species: Homo sapiens
Database: Enrichr library L1000 Kinase and GPCR Perturbations
Set type: genes differentially expressed after knockdown, knockout, mutation or overexpression of the named gene
Resource: https://clue.io/

Up-regulated or higher (300):
LLPH PCDHB6 EEA1 KPNA5 MASP1 H2BC11 LINC01565 SNAPC3 SOX15 ZFYVE9 COLEC10 DHX38 FLT3LG MRAS PTPN1 ACOT11 HNRNPU SSRP1 CBARP AVPR1A DRC11 SKIL INHBA C3AR1 PEX5L
OR2F2 PBRM1 AOC4P ZC3H14 MMACHC MAP2K5 DLL3 QKI CCDC93 LRRC49 RLN2 CPLANE1 ERICH1 ACAD10 SLC22A6 QSER1 RBM34 RNF186 HOXA3 ADAMTS6 PSORS1C1 DHRS2 BMP8B CGA MAST2
MATK OPA3 SHH CYP19A1 RLF ZC2HC1C CDH10 CEP250 AGMAT LOC257152 BCL7A ARHGDIG DCSTAMP FNDC11 HRH2 TFR2 GEMIN7 ZKSCAN8 RHCE WNT8B THAP3 GRIP1 IFNA6 ATF5 C14ORF56
BCL2 CHRNA4 ABCC8 RADX SIGLEC8 R3HCC1L DEDD CTPS2 FAM13C CDKN2B HOXD12 ACOX1 ARL2BP A1CF FRMPD1 ANGPTL3 NMBR ADAM2 SYT12 CHST5 LOC441204 IFNA21 OR11A1 HS3ST3B1 GFER
KIR3DL3 RORB SCAND2P PGAP4 HAO1 RASA3 NUP153 TAS2R14 KRT36 LOC254896 ZNF787 INSL6 VPS11 PRUNE2 PDPR SPIDR TM4SF5 OR51E2 CDHR2 PCSK6 FH LDHAL6B EPO MYO7B COMMD9
JAK3 GJA8 MLLT10 ZBTB6 E2F2 SLC1A7 SLC14A2 POLL AKIRIN2-AS1 CRACDL CYP2C8 GPR88 ZNF80 TF ARHGDIA NR1H2 GAPDH MLLT1 ZBTB7C RXRB SAFB HSP90B1 SLC7A4 DHDDS APOO
PPAN ATXN3 TSR1 LOC100287590 GPR75 HOXB8 MTMR3 C13ORF41 ITGB1 NR6A1 PSPN F11 IFIT2 NCAPH2 KLF11 SLC49A3 MLL4 GOLGA6A HTN3 SPINT3 TRIM15 CPNE7 ALDH1L1 RPGRIP1 EDC3
FBXW4 PPP5C HYDIN AGXT MOB3B CCT8L2 NPY4R KLHL12 VAC14 HTN1 PCM1 FKBP6 ZC3H7B SLCO1B1 CES1P1 UBAP2 JUND TTC38 IL5 PRKAB2 LOC399904 ASIC3 RBFA DNAJA4 FAM224A
NYX LMTK2 SLC26A1 GADD45GIP1 HFE RSAD2 H3C10 PLA2R1 PCDHGA8 H2AC11 RAB2A CEACAM4 GUF1 ZNF205-AS1 CDK13 RBM17 CYP2D6 SPA17 EXTL1 HCG9 OR7E24 SLC12A4 H2BC12 MAP4K4 ATXN2L
LIG3 DHX34 RPLP0 TAPBPL COX15 ZNF408 MATN4 CYP2A7P1 MYL6B APOC4 WAPL LIN37 NAP1L2 MCM4 KLHL11 CYP2W1 SLC4A5 NTN3 IL13RA2 AGPAT4 HP WARS1 BCOR CDC6 INPP4A
RAB35 EGR1 CEP97 RBP4 MTMR8 ZC2HC1A SLC28A1 DISC1 GRM4 PDX1 KCNK13 ALOX12B BCO1 MXI1 DAO CDX2 CDK17 EPS8L2 GIPR CFAP46 MUC7 ZFPL1 NDUFA13 MRPL41 IBA57
NAB2 AURKB UPF2 FAM215A ZCCHC4 OSGIN2 TULP1 MTNR1A LHX3 RIOK2 TLE6 LOC145678 GRIA1 ADGRB3 RASAL2 CNOT4 XYLB RAB3GAP2 CPEB1 ADAM15 TMEM143 SAA3P PRKG2 TRIP11 ZFR

Down-regulated or lower (300):
ACACA, ACAP2, ACTA2, ACTG2, ADAM12, ADAM20, ADIPOR1, ADM, ALG12, AP4S1, AQP2, ARB2A, ARHGAP1, ARMCX3, ASAP3, ASB1, ATG14, ATMIN, ATP2B4, BAZ2B, BCAS4, BCORL1, BDNF, BNC1, C6orf120,
CACNA2D3, CACTIN, CAMSAP1, CAPN10, CAPN2, CASR, CBL, CBLN1, CCDC88C, CCDC92, CCN1, CCN2, CCR4, CD1C, CDC25C, CDS1, CEMIP2, CENPB, CENPN, CFAP74, CHAT, CHRM5, CIAO1, CNNM3, COL4A3,
CPSF1, CPTP, CSN2, CTRC, CTSW, CYP24A1, CYP2C19, DBN1, DCAF11, DCLRE1B, DDX47, DMC1, DNA2, DNM2, DNMT1, DPF1, DUS2, EBF2, EBI3, EDAR, EGF, EHMT1, ELAC1, ELMO1, EMC3,
ENOX2, EPHX3, ERBB2, ETNK1, EVA1B, EXD2, EXO1, EYA3, FAM174B, FAM76A, FASLG, FASTK, FAT1, FBRS, FBXO22, FGF6, FGFR4, FHL2, FKSG49, FKTN, FLJ11710, FLT1, FOXM1, FZD4, GABRA6,
GABRG3, GAD2, GDF5, GINS2, GLRB, GP2, GRK6, GSTT4, HECW1, HLA-DRB6, HMG20B, HMHB1, HSPA1L, IARS2, IFT57, IGHG1, IL1RAPL2, INPP5B, INTS15, INTS9, IPO4, IQCB1, IRS1, ITGAE, KCNJ6,
KDM4D, KIF15, KIF24, KIR3DS1, KIT, KLF8, KLHL18, KMT2D, KPNA1, KRT37, LBR, LIMD1, LINC00474, LINC01963, LOC100131532, LOC100506469, LOC157627, LOC730101, LOC730227, LRP10, LRRFIP2, LSS, LTC4S, MALT1, MBD3,
MED31, MGAT3, MID1, MRM2, MS4A5, MSN, MTMR14, MTMR4, MTNR1B, MYL9, NAA80, NBEA, NCLN, NDUFAF5, NDUFS4, NKIRAS2, NPPB, NUBP2, NUP93, NYNRIN, OARD1, ODF1, OFD1, OGG1, ONECUT1,
OR1D2, OTUD3, OTUD4, PAAF1, PAIP1, PBXIP1, PCDHA9, PCP4, PDCD2, PDHA2, PFN1, PHF2, PHF24, PHLDB1, PHTF1, PIGN, PIN1P1, PLA2G3, PLCXD1, PLEKHA5, PMS2P5, POLG, POLQ, POTEKP, PPP1R12B,
PPP2R3C, PPP2R5B, PRDM5, PRELP, PRKAG2, PRR34, PSMC5, PSMD9, PTGFR, PTOV1, PXDN, PYCR1, QPCT, RAB33B, RAB4A, RAD51D, RASA2, RETREG2, REXO4, RMDN3, RPA1, RPS17, RPS28, RRH, RRP1B,
RXFP3, SAP130, SDC1, SDHAF3, SEC24C, SF3B3, SH3BP1, SHPK, SLC18A1, SLC25A14, SLC25A46, SLC30A5, SLC4A8, SLC6A2, SLC6A5, SLC9A7, SNAPC4, SNTB1, SPG7, SPINK2, SREK1, SSX2IP, STAMBPL1, STUB1, SUPT20H,
TADA3, TDRKH, TES, TEX13B, TEX41, TGFBI, THOC7, TM9SF1, TMEM214, TMEM8B, TMOD1, TMSB15B, TNK1, TOM1L1, TOR1A, TPM1, TRAPPC12, TRHR, TRIM62, TROAP, TSG101, TTC21B, TTC23, TTLL1, TUBB6,
TUBG1, TUSC2, TXNRD1, UBAC1, UBE2D2, UFD1, UNC45A, USP48, USP5, USP8, VAV3, WAS, WDR6, ZBTB40, ZC4H2, ZFC3H1, ZFTA, ZIC4, ZKSCAN3, ZMPSTE24, ZNF35, ZNF710, ZSCAN16, ZSCAN32, ZWINT
